LJP009 HT29 24H-KIN001-260;-10
Homo sapiens, Enrichr library LINCS L1000 Chem Pert

Set type: genes differentially expressed after treatment with a drug or compound
Resource: https://clue.io/

Up-regulated or higher (37):
- ABLIM1 (actin binding LIM protein 1)
- ALDOC (aldolase, fructose-bisphosphate C)
- ANK3 (ankyrin 3)
- ANOS1 (anosmin 1)
- BST2 (bone marrow stromal cell antigen 2)
- CD55 (CD55 molecule (Cromer blood group))
- CHI3L1 (chitinase 3 like 1)
- COL13A1 (collagen type XIII alpha 1 chain)
- CYBRD1 (cytochrome b reductase 1)
- CYP4B1 (cytochrome P450 family 4 subfamily B member 1)
- CYRIA (CYFIP related Rac1 interactor A)
- DDAH2 (DDAH family member 2, ADMA-independent)
- DPYSL2 (dihydropyrimidinase like 2)
- DUSP1 (dual specificity phosphatase 1)
- DUSP22 (dual specificity phosphatase 22)
- ENO2 (enolase 2)
- HP (haptoglobin)
- ID1 (inhibitor of DNA binding 1)
- IQGAP1 (IQ motif containing GTPase activating protein 1)
- LRIG1 (leucine rich repeats and immunoglobulin like domains 1)
- MAP4K4 (mitogen-activated protein kinase kinase kinase kinase 4)
- MATN2 (matrilin 2)
- N4BP2L2 (NEDD4 binding protein 2 like 2)
- NELL2 (neural EGFL like 2)
- PBX1 (PBX homeobox 1)
- PEG3 (paternally expressed 3)
- PIK3R1 (phosphoinositide-3-kinase regulatory subunit 1)
- PODXL (podocalyxin like)
- PXDN (peroxidasin)
- RTN1 (reticulon 1)
- SDC2 (syndecan 2)
- SERPINA1 (serpin family A member 1)
- SLC7A11 (solute carrier family 7 member 11)
- SULT1A1 (sulfotransferase family 1A member 1)
- SYBU (syntabulin)
- TBL1X (transducin beta like 1 X-linked)
- WSB1 (WD repeat and SOCS box containing 1)

Down-regulated or lower (35):
ADH1B, ALDH1A3, APOD, AQP3, CEACAM6, CHAC1, DCN, DIPK1A, FAP, FEZ1, FOXD1, GABRP, HOXB7, IGHM, IGKC, IGL, IPO13, JCHAIN, LAP3, LDHB, LGALS3, LTF, MMP7, MTA1, MTSS1,
PDHX, PLAU, POPDC3, RPS4Y1, SERPINF1, SNAI2, SNX7, VDAC1, VGLL1, YWHAE
